BRD-K79090631_CGP-60474_LNCAP_24_h_3.33_um
Homo sapiens, Harmonizome dataset LINCS L1000 CMAP Signatures of Differentially Expressed Genes for Small Molecules

Set type: small molecule perturbation
Association: gene-small molecule associations by differential expression of gene following small molecule perturbation
Measurement: gene expression by L1000 assay

Increased expression (140):
- NR2F1 (nuclear receptor subfamily 2 group F member 1)
- CSRP2 (cysteine and glycine rich protein 2)
- SERPINF1 (serpin family F member 1)
- HLA-G (major histocompatibility complex, class I, G)
- ENPEP (glutamyl aminopeptidase)
- LOC100272216
- CADM1 (cell adhesion molecule 1)
- HLA-B (major histocompatibility complex, class I, B)
- IFI44L (interferon induced protein 44 like)
- VAMP7 (vesicle associated membrane protein 7)
- PAWR (pro-apoptotic WT1 regulator)
- IFI27 (interferon alpha inducible protein 27)
- JADE2 (jade family PHD finger 2)
- GFOD1 (Gfo/Idh/MocA-like oxidoreductase domain containing 1)
- APOBEC3G (apolipoprotein B mRNA editing enzyme catalytic subunit 3G)
- GUSBP3 (GUSB pseudogene 3)
- MX1 (MX dynamin like GTPase 1)
- COL3A1 (collagen type III alpha 1 chain)
- METRN (meteorin, glial cell differentiation regulator)
- PRSS21 (serine protease 21)
- ALDH1A2 (aldehyde dehydrogenase 1 family member A2)
- ALOX5 (arachidonate 5-lipoxygenase)
- DST (dystonin)
- ARL4C (ARF like GTPase 4C)
- MSRB1 (methionine sulfoxide reductase B1)
- AQP1 (aquaporin 1 (Colton blood group))
- COL1A1 (collagen type I alpha 1 chain)
- ENO2 (enolase 2)
- EGR1 (early growth response 1)
- IGFBP5 (insulin like growth factor binding protein 5)
- ACP1 (acid phosphatase 1)
- FCER1G (Fc epsilon receptor Ig)
- LYN (LYN proto-oncogene, Src family tyrosine kinase)
- SMYD3 (SET and MYND domain containing 3)
- MMP1 (matrix metallopeptidase 1)
- TYROBP (transmembrane immune signaling adaptor TYROBP)
- IGFBP2 (insulin like growth factor binding protein 2)
- FOLR1 (folate receptor alpha)
- AHCY (adenosylhomocysteinase)
- IGFBP7 (insulin like growth factor binding protein 7)
- AAMDC (adipogenesis associated Mth938 domain containing)
- LGALS3BP (galectin 3 binding protein)
- TUBB2B (tubulin beta 2B class IIb)
- SERPINA5 (serpin family A member 5)
- IFI30 (IFI30 lysosomal thiol reductase)
- LDOC1 (LDOC1 regulator of NFKB signaling)
- 1060P11.3
- RAP2C (RAP2C, member of RAS oncogene family)
- SH3BGRL (SH3 domain binding glutamate rich protein like)
- FOS (Fos proto-oncogene, AP-1 transcription factor subunit)
- NPIPB3 (nuclear pore complex interacting protein family member B3)
- NQO2 (N-ribosyldihydronicotinamide:quinone dehydrogenase 2)
- IFI6 (interferon alpha inducible protein 6)
- SERPING1 (serpin family G member 1)
- AREG (amphiregulin)
- TMBIM6 (transmembrane BAX inhibitor motif containing 6)
- TGFBI (transforming growth factor beta induced)
- ADD3 (adducin 3)
- EPHX1 (epoxide hydrolase 1)
- SLC14A1 (solute carrier family 14 member 1 (Kidd blood group))
- LRRC17 (leucine rich repeat containing 17)
- LGALS3 (galectin 3)
- CPB1 (carboxypeptidase B1)
- GUK1 (guanylate kinase 1)
- IFITM1 (interferon induced transmembrane protein 1)
- AKR1C2 (aldo-keto reductase family 1 member C2)
- TCL1A (TCL1 family AKT coactivator A)
- HLA-C (major histocompatibility complex, class I, C)
- STC1 (stanniocalcin 1)
- TIMP3 (TIMP metallopeptidase inhibitor 3)
- HLA-DQA1 (major histocompatibility complex, class II, DQ alpha 1)
- MXRA7 (matrix remodeling associated 7)
- INHBA (inhibin subunit beta A)
- PSMB9 (proteasome 20S subunit beta 9)
- AQP9 (aquaporin 9)
- ANKRD36B (ankyrin repeat domain 36B)
- APOE (apolipoprotein E)
- ESR1 (estrogen receptor 1)
- MDFIC (MyoD family inhibitor domain containing)
- LAMP3 (lysosome associated membrane protein 3)
- FGFR3 (fibroblast growth factor receptor 3)
- IDS (iduronate 2-sulfatase)
- DAB2 (DAB adaptor protein 2)
- C5AR1 (complement C5a receptor 1)
- MT1F (metallothionein 1F)
- A2M (alpha-2-macroglobulin)
- WIF1 (Wnt inhibitory factor 1)
- NTAN1 (N-terminal asparagine amidase)
- MMP19 (matrix metallopeptidase 19)
- CYBRD1 (cytochrome b reductase 1)
- CFLAR (CASP8 and FADD like apoptosis regulator)
- AP3S1 (adaptor related protein complex 3 subunit sigma 1)
- HTATIP2 (HIV-1 Tat interactive protein 2)
- IFIT1 (interferon induced protein with tetratricopeptide repeats 1)
- FAXDC2 (fatty acid hydroxylase domain containing 2)
- IFITM3 (interferon induced transmembrane protein 3)
- RSAD2 (radical S-adenosyl methionine domain containing 2)
- TRIB2 (tribbles pseudokinase 2)
- CD74 (CD74 molecule)
- GPNMB (glycoprotein nmb)
- TIMP1 (TIMP metallopeptidase inhibitor 1)
- EPCAM (epithelial cell adhesion molecule)
- SERPINA1 (serpin family A member 1)
- DPYSL3 (dihydropyrimidinase like 3)
- RBP1 (retinol binding protein 1)
- CCN2 (cellular communication network factor 2)
- THY1 (Thy-1 cell surface antigen)
- KCNMB4 (potassium calcium-activated channel subfamily M regulatory beta subunit 4)
- CXCL10 (C-X-C motif chemokine ligand 10)
- HLA-E (major histocompatibility complex, class I, E)
- CRABP2 (cellular retinoic acid binding protein 2)
- RGCC (regulator of cell cycle)
- PLAGL1 (PLAG1 like zinc finger 1)
- MPP1 (MAGUK p55 scaffold protein 1)
- ECM1 (extracellular matrix protein 1)
- LTA4H (leukotriene A4 hydrolase)
- GPM6A (glycoprotein M6A)
- SPARC (secreted protein acidic and cysteine rich)
- HMGN5 (high mobility group nucleosome binding domain 5)
- OSBPL10 (oxysterol binding protein like 10)
- AKR1C1 (aldo-keto reductase family 1 member C1)
- TNFRSF21 (TNF receptor superfamily member 21)
- ALDH5A1 (aldehyde dehydrogenase 5 family member A1)
- BSG (basigin (Ok blood group))
- AKR7A3 (aldo-keto reductase family 7 member A3)
- MMP9 (matrix metallopeptidase 9)
- MAN1A1 (mannosidase alpha class 1A member 1)
- SNX10 (sorting nexin 10)
- ISG15 (ISG15 ubiquitin like modifier)
- IFI44 (interferon induced protein 44)
- KCNMA1 (potassium calcium-activated channel subfamily M alpha 1)
- RIDA (reactive intermediate imine deaminase A)
- TBC1D9B (TBC1 domain family member 9B)
- CKB (creatine kinase B)
- CCL4 (C-C motif chemokine ligand 4)
- COL6A3 (collagen type VI alpha 3 chain)
- PTN (pleiotrophin)
- PAM (peptidylglycine alpha-amidating monooxygenase)
- CTTN (cortactin)
- GSTP1 (glutathione S-transferase pi 1)

Decreased expression (111):
HPGD CEBPA TACC2 SIK1 TOMM70 ARL6IP1 IMP3 CANT1 GRB10 CALM1 NOP56 MYH10 CDC20 GATA2 DAG1 RNPS1 NKX3-1 NUP62 DEPDC1 MUC5B NFKBIA WDR82 CXCL14 SYNCRIP UAP1
NR2F6 GNL3 ABCF3 RAB14 CDKN1B PLCB4 PLK1 YWHAE GSPT2 SNAP25 DDIT4 LIMCH1 JCHAIN MGAT2 MED1 RFK ADRB2 CNOT7 TMEM70 HNRNPF TNFRSF10B AKAP1 TMEM97 MAPK6 AMD1
AUTS2 SNRNP40 MTUS1 SCAND1 EIF4E HSPH1 TMPO DNAJB1 HOXC6 GAS1 ERBB2 PRP4K XBP1 NET1 CCNB2 NGDN H2AX SNRPB USP22 TFAM RPL39L CCNA2 CDC25B MYBPC1 NXT1
SLC7A1 HSPA8 TOX3 SOX4 MB ALCAM DUSP7 TSPYL1 CHORDC1 CKS2 MAK16 B3GNT1 KRT7 ATMIN MYC ADGRG6 TXLNA PSMD3 ATP1B1 ATP6V1B2 PCNA TOB1 UBE2C BAG3 CD164
HMGB2 NFIB PSMD11 ARF6 GCH1 DDX39A CXCL5 PTP4A1 ZNF217 CA12 NEK2
